# Mrnas Lncrnas Eosinophilic Asthmatics GSE106230 1

Organism: Homo sapiens
Source: Enrichr library RNAseq Automatic GEO Signatures Human
Set type: genes differentially expressed between conditions of a GEO RNA-seq study

Up-regulated or higher (250):
ABLIM3, AC010970.2, AC090094.1, AIDA, ANKRD17, ANKRD30BL, ANKRD36BP2, ANLN, ANPEP, ANTXRLP1, APC, ARFGAP3, ASCC2, ASPM, ATF2, ATG14, ATIC, ATP6V1E1, ATXN2L, AXIN2, BABAM2, BARD1, BBOF1, BDH2, BMX,
BNIP1, BPTF, BRD4, BTF3, BTLA, C1orf116, C1QBP, CASC3, CCDC18, CCR7, CD248, CD40LG, CDA, CDC27, CDK11A, CENPF, CEP70, CHI3L1, CIZ1, CKAP2, CLUHP3, CNTLN, COBLL1, CPSF6, CSDE1,
CTD-2192J16.22, CTNNAL1, CWC15, DAAM2, DEFA1B, DHX40, DOK4, DYNLL2, DYRK3, EAPP, EEF1B2, EEF1G, EEF2, EHD3, EIF2S2, ELK4, EPB41, ERCC8, EVI2B, F13A1, FARSB, FASTKD2, FBXO10, FCAR, FGFR1OP2,
FKBP3, FLACC1, FOXP3, FSTL1, GATAD2A, GMPS, GNAZ, GP5, GTF2IP4, GUCY1B1, GUSBP9, HADHA, HEMGN, HINT1, HNRNPA1, HNRNPUL1, IGF2BP2, IL18RAP, IL27, IL2RG, IL7R, ITGA2B, ITGB3, ITGB3BP, KARS1,
KIAA1586, KIF3C, KLRB1, LARP1B, LEF1, LGALSL, LLNLF-173C4.2, LRRCC1, LRRN1, MAN1A2, MAP7D3, MARF1, MGLL, MICAL2, MKI67, MMP24OS, MMP9, MMRN1, MORC2, MORF4L1, MRPL1, MT-ATP6, MT-ATP8, MT-CO2, MT-CO3,
MT-CYB, MT-ND1, MT-ND3, MT-ND4, MT-ND4L, MT-ND5, MT-ND6, MTCYBP23, MTRNR2L1, MTRNR2L11, MTRNR2L12, MYC, NACA, NBEA, NDRG1, NEIL3, NOB1, NPM1, NSA2, PA2G4, PAG1, PCGF5, PCSK6, PI3, PKIA,
PKP4, PLP2, PNN, POLE3, POLR1E, PPA1, PRAM1, PRKAR2B, RARS1, RESF1, RETREG1, RIOK3, RPL11, RPL12, RPL13, RPL14, RPL19, RPL21, RPL22, RPL23, RPL23A, RPL23AP42, RPL24, RPL29, RPL3,
RPL30, RPL32, RPL34, RPL36AL, RPL38, RPL39, RPL4, RPL6, RPL7, RPL7A, RPL9P8, RPS17, RPS20, RPS23, RPS24, RPS25, RPS27A, RPS3A, RPS4X, RPS6, RPS8, RRP12, S100A11, S100A12, S100A8,
S100A9, SESN3, SF3A1, SH3BGRL2, SKA3, SKIC3, SLC35A4, SLC48A1, SLTM, SLX1B, SOS1, SPDL1, SPECC1, SPTB, ST13, STIL, STRADB, SUCO, SUMO4, TAB2, TCEA1P2, THEMIS, THOC7, TIGAR, TJP2,
TMEM86A, TMOD1, TMX2P1, TOP1, TOP2A, TPM1, TPM4, TPT1, TRAC, TRAT1, TSPAN13, TXNDC16, UBE2F-SCLY, UCHL3, VIL1, VRK1, WASF2, WDR44, YBX1, ZBED11, ZBTB44, ZFHX3, ZMYM5, ZNF143, ZNF385D

Down-regulated or lower (250):
ABHD1, ABHD15, AC213203.1, ACCS, ACSS1, ACSS3, ADGRG4, ADRB2, ADRB3, AGAP3, AHSA2P, AJM1, AL513122.1, AL928654.7, ALCAM, AMZ1, ANAPC4, ANKRD23, ARHGEF28, ARHGEF39, ARMCX4, ARPC4-TTLL3, ARVCF, ASB16, BACE2,
BEAN1, BHLHE41, BRSK1, BTBD18, C10orf67, C11orf21, C2CD4D, CACNG8, CARD14, CARMIL3, CASP14, CBLIF, CCDC150, CCL4, CCR10, CD300LB, CDCA4P4, CDK4P1, CDKN1C, CENPP, CEP295NL, CERCAM, CES3, CFAP74, CH17-431G21.1,
CHRNB2, CLCN2, CLEC10A, CLEC4F, CLSTN3, CMC2, CMTM1, COMTD1, COQ5, CRACR2B, CREB3L4, CREG2, CRIM1, CROCC2, CROCCP2, CROCCP3, CRYBG2, CSNK1G2P1, CTC-312O10.2, DCC, DLGAP1, DTYMK, DUSP5, DYTN, E2F8,
EFCAB3, EFCAB8, EMP1, ENPP6, EOLA2, EP400P1, EPAS1, EPHA2, EPN2, ERBB2, ESRP2, FAM153A, FAM153CP, FAM180B, FAM30C, FCGR2C, FFAR3, FNTB, FSD1L, GFRA2, GIPR, GK5, GNB1L, GOLGA8K, GPR137B,
GPR153, GPRIN1, GRB10, GRID1, GTF2H2C, HAVCR2, HEBP1, HECTD2, HES6, HLA-DRB5, HLA-K, HSPA7, HTR3B, IGHV1-3, IGHV3-21, IGHV3-7, IGLV2-11, IL18BP, IL34, IL9RP3, IQCF3, ITGA10, ITGB7, ITM2C, JCHAIN,
JMJD7, KCTD7, KIF26B, KNDC1, LAMA5, LBX2, LCNL1, LPAR1, LRRC74BNL, MACC1, MANBAL, MAP3K6, MAPK8IP3, MARCKSL1P1, MELTF, METTL15P1, MFSD6L, MICD, MOV10, MT1L, NBPF12, NDUFAF1, NKG7, NLRP2, NOD1,
NPIPA1, NTN3, NUDT17, NWD1, OSBPL5, OSCP1, PAK6, PALD1, PAM, PCDHB16, PCK2, PDXDC2P, PEDS1-UBE2V1, PI4KAP2, PKDREJ, PLEKHF1, PLTP, PNMA2, PRKAB1, PROM2, PRR22, PRR5-ARHGAP8, PRR5L, PRSS21, PRSS30P,
PTGER4, PTPRN, PTTG2, RASSF1, REDIC1, RHEBL1, RIPK2, RNF122, RP1-168P16.3, RP1-34L19.1, RP1-76C18.1, RP11-106M3.2, RP11-12A20.4, RP11-219A15.1, RP11-293A21.2, RP11-302M6.4, RP11-43D4.2, RP11-555K12.2, RP11-577H5.5, RP11-58E21.1, RP11-720N19.1, RP11-767L7.2, RP11-775J23.2, RP11-872D17.8, RP11-974F13.5,
RP3-431A14.4, RP3-465N24.5, RP4-591B8.2, RP4-800G7.2, RPL39L, RRN3P2, RWDD4P1, RYR2, SEBOX, SERTAD4BP, SLC13A4, SLC1A7, SLC22A25, SLC2A11, SLC4A8, SLC7A5P1, SMAD7, SMIM11, SMTNL1, SPATA33, SPATA9, SPDYE2B, SPRY2, SRPK3, STAG3L3,
STAR, TBC1D3I, TLE1, TMEM181, TMEM200B, TMEM217, TMEM240, TMPRSS9, TNXA, TP73, TPPP3, TRBV28, TRIM3, TRIM36, TRIM66, TSSK5P, TTC22, TVP23C, ULK3, UTS2, VEGFA, WFIKKN1, ZBTB32, ZBTB42, ZNF630

Study: GSE106230
